# MGS62 Human exercised vastus lateralis v leg PMID 14519196

Organism: Homo sapiens
Source: Enrichr library SysMyo Muscle Gene Sets
Set type: genes differentially expressed in disease samples or models against controls
Resource: http://sys-myo.rhcloud.com/

Up-regulated or higher (8):
- DAPK3 (death associated protein kinase 3)
- CDK2AP2 (cyclin dependent kinase 2 associated protein 2)
- PON1 (paraoxonase 1)
- KIAA0232 (KIAA0232)
- DPH2 (diphthamide biosynthesis 2)
- CHERP (calcium homeostasis endoplasmic reticulum protein)
- WDR1 (WD repeat domain 1)
- STAB1 (stabilin 1)

Study: PMID:14519196
